# AE-26-JY57_0.01uM

Organism: Homo sapiens
Source: Harmonizome dataset NIBR DRUG-seq U2OS MoA Box Gene Expression Profiles
Set type: drug perturbation
Association: gene-drug perturbation associations by differential expression of gene following drug perturbation
Measurement: gene expression by RNA-seq

Dose=0.01uM, 1-Methanesulfonyl-N-(5-phenyl-2-pyrazinyl)spiro[indoline-3,4'-piperidine]-1'-carboxamide, Neuropeptide Y5 (NPY Y5) Antagonists targeting NPY5R (Novartis, 12108781)

Increased expression (34):
- RPL38 (ribosomal protein L38)
- RPS14 (ribosomal protein S14)
- C19orf33 (chromosome 19 open reading frame 33)
- RPL18A (ribosomal protein L18a)
- ATOX1 (antioxidant 1 copper chaperone)
- LGALS1 (galectin 1)
- MZT2B (mitotic spindle organizing protein 2B)
- RPL11 (ribosomal protein L11)
- UBC (ubiquitin C)
- COX6B1 (cytochrome c oxidase subunit 6B1)
- ELOB (elongin B)
- FAU (FAU ubiquitin like and ribosomal protein S30 fusion)
- COX8A (cytochrome c oxidase subunit 8A)
- ROMO1 (reactive oxygen species modulator 1)
- RPS15 (ribosomal protein S15)
- RPS19 (ribosomal protein S19)
- C12orf57 (chromosome 12 open reading frame 57)
- PASD1 (PAS domain containing repressor 1)
- RPL36 (ribosomal protein L36)
- MRPL14 (mitochondrial ribosomal protein L14)
- S100A2 (S100 calcium binding protein A2)
- RPS21 (ribosomal protein S21)
- RPLP2 (ribosomal protein lateral stalk subunit P2)
- ATP5MF (ATP synthase membrane subunit f)
- NDUFB9 (NADH:ubiquinone oxidoreductase subunit B9)
- BLVRB (biliverdin reductase B)
- C19orf81 (chromosome 19 open reading frame 81)
- RPL31 (ribosomal protein L31)
- NDUFA3 (NADH:ubiquinone oxidoreductase subunit A3)
- S100A6 (S100 calcium binding protein A6)
- RPL18 (ribosomal protein L18)
- IMPDH2 (inosine monophosphate dehydrogenase 2)
- RPL37 (ribosomal protein L37)
- RPS10 (ribosomal protein S10)

Decreased expression (4):
CCN2 USP1 MBNL1 CHMP7

Link: https://pubchem.ncbi.nlm.nih.gov/compound/12108781
